Gene set: BF-31-BY55_0.01uM
Species: Homo sapiens
Database: Harmonizome dataset NIBR DRUG-seq U2OS MoA Box Gene Expression Profiles
Description: Dose=0.01uM, 5-[1-Fluoro-3-hydroxy-7-(5-hydroxy-4,4-dimethylpentyl)-naphthalen-2-yl]-1,1-dioxo-1,2,5-thiadiazolidin-3-one (Novartis, 17747296)
Link: https://pubchem.ncbi.nlm.nih.gov/compound/17747296
Set type: drug perturbation
Association: gene-drug perturbation associations by differential expression of gene following drug perturbation
Measurement: gene expression by RNA-seq

Increased expression (15):
SERP1, RPLP1, RPL31, PHPT1, FAU, C19orf33, RPL18A, HSPB1, RPL37A, PPDPF, HBG1, EIF5AL1, ELOB, COX8A, NDUFA11

Decreased expression (14):
- CINP (cyclin dependent kinase 2 interacting protein)
- GNPDA1 (glucosamine-6-phosphate deaminase 1)
- USP14 (ubiquitin specific peptidase 14)
- NFKBIA (NFKB inhibitor alpha)
- SHB (SH2 domain containing adaptor protein B)
- AAMP (angio associated migratory cell protein)
- USP11 (ubiquitin specific peptidase 11)
- RAD54L (RAD54 like)
- SLC20A1 (solute carrier family 20 member 1)
- MSL3 (MSL complex subunit 3)
- ERCC3 (ERCC excision repair 3, TFIIH core complex helicase subunit)
- BEX2 (brain expressed X-linked 2)
- GSTZ1 (glutathione S-transferase zeta 1)
- HLA-C (major histocompatibility complex, class I, C)
